Microbiome Sex-Specific Diurnal Rhythms GSE77221 1.2
Mus musculus, Enrichr library RNAseq Automatic GEO Signatures Mouse

Study: GSE77221
Set type: genes differentially expressed between conditions of a GEO RNA-seq study

Up-regulated or higher (250):
C9, Tmem25, Vps72, Spint2, C6, Cyp2d40, Pias3, Hapln4, Rab38, Psmf1, Mgat1, Mx2, C8b, Bcar3, Pepd, Tmem42, Grhpr, Natd1, Stard13, Capn8, Slc26a6, Dglucy, Serpina12, Rad51d, Ptms,
Dcakd, Rhpn2, Spns2, Fbxl20, Erbb3, Nr1d1, Pdrg1, Clptm1l, Bcar1, Tmem107, Odc1, Ift70b, Wdr91, Abi3, St6galnac6, Dolpp1, 2610528J11Rik, Adap1, Tbcb, Ugt2b1, Nlrp5-ps, Gpd1, Gfod1, Uck1, Drc1,
Oaf, 2810459M11Rik, Selenbp2, Cmtm6, Lhx6, Ces2c, Ces3a, Qsox1, Rnf144b, Mup-ps13, Zfp174, Gstp1, Lhfpl2, Abhd14a, Tnfaip2, Dct, Tmem140, Klhl24, Mbl1, Atat1, Cyp2d34, Rhod, Cbx2, Xlr3a, Mup14,
Lad1, Tars2, Nsmf, Tmem106c, Tbx3, Acp5, Akr1e1, Pnpla7, Ugt2b37, Mydgf, Oxct1, Amacr, Bok, Cyp2c70, Edem2, Chchd2l2, Ubl5, Lipe, Sspo, Dclk3, Sfi1, Hsd17b2, Zscan2, Bik, Maged1,
C8g, Zfp69, Gse1, Bmf, Pgap2, Cyp2c40, Ggcx, Comt, Acox3, Coq10a, Ttyh1, BC030499, Serpina1e, Hectd3, Cyp2f2, Cyp2d41-ps, Mup7, Zfp956, Rab43, Nup210, Mup-ps6, Gpx1, Cd320, E2f8, Isoc2b,
Agpat2, Jmjd8, Tbc1d30, Nans, Gins2, C2, Cyp2c69, Tufm, Moxd1, Plin2, Arhgap26, Sphk2, Mrpl28, Stat5a, Zkscan4, Gimap1, Neto2, 9030619P08Rik, Zbtb45, Cnot8, Fkbp4, Yipf1, Cyp4f17, F11, Prkcsh,
Pgpep1, Lamtor4, Tiam2, Irf1, Pex11g, Emilin1, Smim20, Dexi, Obox4-ps2, Wdr53, Efna1, Gle1, Chid1, Zc3hav1, Kank1, Zfyve1, Mup1, Txnl4a, Slc8b1, Srd5a1, Nipal3, Acad12, Creld1, Ttc39c, Dio1,
Tspan31, Pias4, Fis1, Mief2, Gprc5c, Lama3, Arhgap45, GM20390, Acsf2, Traf4, Cdk5rap3, Repin1, Trim67, Hes1, Cyp4v3, Cyp4a12a, Atp6v0e2, Gabrq, Mrpl34, Dact2, Slc27a2, Pim1, Hdac10, Apol7e, Crb3,
Mup16, Sirt4, Rnaseh2a, Stat5b, Wdsub1, Nudt1, Itih5, Asap3, Cyp21a2-ps, Klhdc7a, Sys1, Aadat, Mup20, Ranbp10, Osgin1, Casp9, Ypel2, H6pd, Slc25a42, Atxn1, Pdp2, Inhbe, Tspan33, F3, Nabp2,
Polr2l, Hps4, Abhd8, Pyroxd2, Spp2, Ces3b, Gstp2, Acy3, Sptbn2, Bsg, Khnyn, Gm6863, H1f4, Exph5, Bmp7, Dus2, Lancl1, Dennd2b, Erp29, Zfp280b, Tmem101, Dpm3, Fam25a, Chad, Gcgr

Down-regulated or lower (250):
9330159F19Rik, A1cf, A930033H14Rik, AA986860, Aacs, Aass, Abcc3, Acsm3, Aebp2, Agl, Alcam, Amd1, Amd2, Ar, Arg1, Arid4b, Arl5b, Tat, Atf4, Atl3, Atp11b, Atp13a3, Atp1b1, AW209491, B3galt6,
BC005561, BC089597, Bltp3b, Bmpr2, Bnc2, Bnip3, Btaf1, C1galt1, C9orf72, Cbll1, Ccdc50, Ccnt1, Cd47, Cdo1, Cep162, Cep85l, Ces1b, Cfap43, Chd1, Chic2, Chm, Chmp2b, Clk4, Cnn3, Cnot6,
Coq10b, Cps1, Csnk1g3, Ctcf, Ctso, Cyp2c29, Cyp2c37, Cyp2c38, Cyp2c39, Cyp2c54, Cyp3a11, Dcun1d4, Ddah1, Ddit4, Ddx3x, Ddx42, Dido1, Dlgap1, Dnajb4, Dr1, Dsg2, Dusp1, Dusp8, Efhd2, Ell2,
Enpep, Enpp1, Epb41l5, Ero1a, Esco1, Esyt2, Fam117b, Fbxo11, Fbxo34, Foxo1, Gde1, Rgs16, Gfpt2, Ggh, Gin1, Glrx, Gm10985, Gm14631, Gm17970, Gm5403, Gm9762, Got1, Gstt3, Gtf2a1, Gypc, H2-Q4,
Hccs, Hdac2, Hecw2, Hexim1, Hmgcr, Hnrnpa1, Hpgd, Ifrd1, Inmt, Inpp5a, Ints6, Kcnh7, Kcnn2, Khdrbs3, Kif2a, Klf3, Kmt2e, Knl1, Lats1, Lbr, Lims1, Lpin1, Lrrc58, Lurap1l, Mafb,
Mark1, Meiob, Mfsd2a, Mgat4c, Mia2, Mmp14, Mob3b, Mpc1, Mpzl3, Mrps31, Mtdh, Mterf3, Naa15, Naaladl2, Nectin3, Nemf, Nfia, Nipbl, Lnpk, Nxt2, Pank3, Pde3b, Pdlim5, Per1, Pfkfb3,
Phf14, Phf20l1, Pik3c2a, Pik3r1, Pja2, Plk3, Pls3, Ppargc1a, Ppp1r10, Ppp1r3b, Ppp1r3g, Ppp3r1, Ppp4r3a, Prkca, Prpf39, Psmb11, Ptp4a1, Pwp1, Raet1d, Rasgef1b, Rbfox2, Rbm3, Rbm5, Rdh12, Rdh16,
Rdh9, Rnf2, Rock2, Rsbn1l, S100a8, Sall1, Secisbp2l, Septin6, Septin7, Serpina7, Sf3b1, Sgk1, Sh3bgrl, Shld2, Skil, Slc16a7, Slc25a32, Slc2a2, Slc35g1, Slc38a2, Slc7a2, Slco1a4, Spred1, Sra1, Srgap2,
Srsf11, Srsf2, Srsf7, Stk3, Strn3, Stxbp5, Sult1a1, Sult1d1, Suz12, Syncrip, Tasor2, Tbc1d15, Tcf12, Tcim, Tdo2, Tenm3, Tex9, Tial1, Tm4sf4, Tmc7, Tmem161b, Tmem41b, Tmpo, Tnfrsf1b, Tob2,
Tra2b, Trp53inp1, Tsc22d2, Uap1, Uba3, Ube3a, Ugt1a1, Usp25, Usp33, Usp37, Vgll4, Was, Wasl, Yod1, Zbtb10, Zbtb33, Zbtb35, Zfp189, Zfp276, Zfp612, Zfp654, Zfp715, Zfp729b, Zfx
